Organism: Homo sapiens
Source: Enrichr library LINCS L1000 Chem Pert
Set type: genes differentially expressed after treatment with a drug or compound
Resource: https://clue.io/

Up-regulated or higher (166):
TMEM230, JPT2, VAV3, RAC2, SYNGR3, CTNNAL1, F11R, GBX2, CCND1, LSM14A, CBX3, AHNAK, CDC14A, BORCS6, ATF4, CA14, ATP5F1D, ALDH7A1, CNOT6, AMDHD2, EEF1D, PRKAR1B, ACSBG1, ARPC4, HAUS5,
CACNA1I, HACD3, CCL5, MRPL11, CHRNB1, EPB41L2, ASMT, RFC5, CEP131, DNAI2, CACNG4, SOX4, ARHGEF15, ESD, CDC40, ARHGEF3, BNC2, CACNG5, SYK, AMZ2, HLF, DKK3, ITGA2B, CEP85, DDIT4,
FDFT1, LAMB4, ARHGAP25, CLN5, ABHD2, CLDN7, ACTL8, AP1M2, NOSIP, ABCA5, ATXN2L, HIRA, ASCL3, CALM1, CARMIL1, APEH, PRKAR1A, NUDT21, KIF2C, CETN2, DCTN5, HEBP1, CIB2, ATP11A, RAD51C,
CAV1, BAIAP2, ADCK2, WDR26, ARID4B, ALPG, ASIC2, DICER1, FZD1, KDM5A, AK2, AOX1, CAPZA2, GMDS, BCR, HLA-DRA, OR2B2, CAMK1G, GAPDH, CYP2A6, ATP2B1, CCHCR1, EZH2, CDC14B, DLEC1,
SMIM8, ERLIN1, ESR1, EHMT1, HCN2, CCL19, CLDN14, CTRB2, HLTF, IKZF1, AZI2, ADH5, ZNF821, CERS4, CCDC25, CEP72, CREB3L1, CENPS, ARID5B, HFE, SORBS3, APMAP, HTR5A, B4GALT4, CLN8,
ZNF451, GLI2, GATA1, ADAM28, CLEC4M, ACTL7B, CPS1-IT1, INTS3, ARL2BP, CAPG, LDLRAD4, GSTM1, C10orf95, AQP1, LYRM1, CCR9, CCDC106, GMCL1, KIF5C, ENDOU, HKDC1, DPM2, BHLHE40, PSMA2, EMSY,
CCL18, CAV2, ATG9A, CACNA1G, CAPN6, ARHGAP28, APOE, AKT3, EZH1, HSD17B11, ALOX5AP, HOXA11, ATP6V1C1, DDX19A, B3GALT2, AMACR

Down-regulated or lower (46):
HUS1, ARID4B, BEX4, CXCR4, MLEC, HFE, CDK10, UBR7, MAP2K2, AMOT, OGT, KRT4, PMEPA1, LIPT1, IGF2R, CYP2E1, RPA1, PRPF4, L1CAM, REEP4, GINS3, EXT1, ITCH, DNAJB1, ADI1,
ANGPT2, NCR3, ABCC6, NPEPL1, HAVCR1, APOA1, CHL1, ID4, MRPL15, USP15, KIF17, LHFPL6, PLSCR2, GP6, RREB1, PHKA1, ETF1, JMJD7, IGFALS, IGF1R, GRID2

Set: CPC006 CL34 6H-ingenol 3, 20-dibenzoate-10.0
